LJP006 MDAMB231 3H-AZD-7762-3.33
Homo sapiens, Enrichr library LINCS L1000 Chem Pert

Set type: genes differentially expressed after treatment with a drug or compound
Resource: https://clue.io/

Up-regulated or higher (58):
- MAGEA12 (MAGE family member A12)
- RGS2 (regulator of G protein signaling 2)
- ACKR3 (atypical chemokine receptor 3)
- SLC38A1 (solute carrier family 38 member 1)
- NEFH (neurofilament heavy chain)
- BASP1 (brain abundant membrane attached signal protein 1)
- IL1R1 (interleukin 1 receptor type 1)
- BSCL2 (BSCL2 lipid droplet biogenesis associated, seipin)
- ITIH5 (inter-alpha-trypsin inhibitor heavy chain 5)
- CD14 (CD14 molecule)
- ZFP36 (ZFP36 zinc finger CCCH-type)
- CSF2RB (colony stimulating factor 2 receptor subunit beta)
- CXCL5 (C-X-C motif chemokine ligand 5)
- IGF1R (insulin like growth factor 1 receptor)
- KRT7 (keratin 7)
- TSPYL5 (TSPY like 5)
- DUSP1 (dual specificity phosphatase 1)
- ABL1 (ABL proto-oncogene 1, non-receptor tyrosine kinase)
- TCFL5 (transcription factor like 5)
- ARID4B (AT-rich interaction domain 4B)
- NUPR1 (nuclear protein 1, transcriptional regulator)
- RGS1 (regulator of G protein signaling 1)
- TGFBR3 (transforming growth factor beta receptor 3)
- TESC (tescalcin)
- ASS1 (argininosuccinate synthase 1)
- PTPRN2 (protein tyrosine phosphatase receptor type N2)
- CSGALNACT1 (chondroitin sulfate N-acetylgalactosaminyltransferase 1)
- CDKN1A (cyclin dependent kinase inhibitor 1A)
- NFKBIA (NFKB inhibitor alpha)
- HLA-DPA1 (major histocompatibility complex, class II, DP alpha 1)
- HSPB8 (heat shock protein family B (small) member 8)
- CD163 (CD163 molecule)
- SLC19A2 (solute carrier family 19 member 2)
- MAGEA6 (MAGE family member A6)
- GREB1 (growth regulating estrogen receptor binding 1)
- MAGEA3 (MAGE family member A3)
- INSIG1 (insulin induced gene 1)
- GAS1 (growth arrest specific 1)
- HERPUD1 (homocysteine inducible ER protein with ubiquitin like domain 1)
- BEX1 (brain expressed X-linked 1)
- MDK (midkine)
- TSC22D3 (TSC22 domain family member 3)
- CPE (carboxypeptidase E)
- SIK1 (salt inducible kinase 1)
- ROBO1 (roundabout guidance receptor 1)
- HLA-DPB1 (major histocompatibility complex, class II, DP beta 1)
- XIST (X inactive specific transcript)
- LXN (latexin)
- GPX3 (glutathione peroxidase 3)
- DDIT4 (DNA damage inducible transcript 4)
- SERPINF1 (serpin family F member 1)
- SELENOW (selenoprotein W)
- NFIL3 (nuclear factor, interleukin 3 regulated)
- PDGFRL (platelet derived growth factor receptor like)
- CRISPLD2 (cysteine rich secretory protein LCCL domain containing 2)
- FOXO1 (forkhead box O1)
- CD93 (CD93 molecule)
- ASCL1 (achaete-scute family bHLH transcription factor 1)

Down-regulated or lower (69):
ACTN1, ADRB2, AGL, AMIGO2, ARHGDIA, ARHGDIB, ATP1B1, BMP4, CA2, CCN2, CCND1, CD24, CRIM1, CTSG, DDX3Y, DKK1, DKK3, DSP, EFNB2, EIF1AY, ELANE, ENC1, EREG, EZR, F3,
FEZ2, FN1, FOLR1, FOSL1, FST, GGH, HES1, HMGA2, ID1, IFIT2, ITGA6, JAG1, JUN, KDM5D, KMO, KRT19, LGALS3, LTF, MICAL2, MS4A1, MYC, NET1, NPDC1, NR2F1, PCLAF,
PDP1, PEG10, PHLDA1, PHLDA2, PLAU, PLAUR, PMAIP1, PTPRO, PTX3, RFTN1, RPS4Y1, RRM2, SOX9, SPP1, SRSF6, SSBP2, THBS1, TPM4, YTHDF1
